BRD-K27476975
Homo sapiens, Harmonizome dataset LINCS L1000 CMAP Chemical Perturbation Consensus Signatures

Set type: small molecule perturbation
Association: gene-small molecule associations by differential expression of gene following small molecule perturbation
Measurement: gene expression by L1000 assay

Increased expression (263):
ONECUT2 ABHD8 DPP4 GGPS1 DBP ZBTB32 ZNF79 PLEKHF1 FRS3 SOCS7 OTUD7B LRIT1 CDKN2A FKBP8 GNPAT GTF3A OXT GIP HOXC8 GNRH2 SOX15 ARHGAP28 GPX1 HOXA6 HOXD12
IL4 EYA4 UROS HCFC1R1 PRM1 MAL NUP155 C22orf31 IKZF4 MAPK4 PSORS1C1 PEX5 GPR4 MMP17 ABO SSTR5 SURF2 SHARPIN CLPB BABAM2 HNRNPUL2 IFI30 TEF FNDC8 SLITRK5
PFDN6 CDX4 CD1D AGBL5 POU3F3 PCDHGA1 PRMT7 HCN2 NACC2 ZNF544 CHRNA4 HES2 FMO3 SGCA EFNA2 ABCB11 MAP4K2 HTR3B BST2 CCDC88C CDH6 SAC3D1 ANGPT1 PRDM8 SCNN1D
CATSPERG ACTL7B MRPL28 NCOA2 URM1 SCN7A CHST15 SOX21 FBXO24 HOXB8 CD3G VAMP5 SBNO1 PIN1P1 TNP1 IL15 PCDHGA3 GBX2 ADAM19 ZNF428 LBX1 DMAC2 INO80B IFITM2 NECTIN1
UQCRC1 BCAS3 WDR70 PYY2 LMX1B UGGT1 CTAG2 ODAM BPY2 LILRP2 BCAT2 STX10 TIMCC CCAR2 PNPO SCN10A SYDE1 TACR3 JTB TIMM44 NKX2-8 NKX6-1 NEUROG1 GJA8 ADAMTS8
GLRA2 SNTG2 MED13L WNT3 PACC1 PPP1R2C CAVIN3 NR1D2 MRPL24 EXTL1 MAZ FNDC11 APOBEC3A HTR1B RPH3A LST1 DDX41 PTPA CREB3L1 FST CTNND1 KLK15 LHX5 HOXC13 NAA80
ETV2 PFKM NHP2 XAF1 CDCA3 DDX11 LFNG GPR37L1 EPHA7 MBD3 IRGC HSF2BP PRMT1 PRR7 BCL2L1 NT5M SPOUT1 PRDM16 DPM2 H2AP KCNQ4 XRCC3 CDK6 CDC14A SLC1A2
PRKCA TMEM160 DDX60 NEU2 SAMHD1 WSCD1 HSD3B1 AMACR LZTS1 RASSF8 TRPC3 GADD45GIP1 NCAPH2 PSG4 TSPY1 GFER LCN1 C1orf105 ERAP1 TRAPPC8 RNF126P1 NTN1 ADRB1 LLGL1 ADGB
BRDT MRPL2 KPTN NSMF PPP1R37 NMUR1 SCN1B KEL DAG1 BRD3 VGLL3 FOXL1 KIF1C POU6F2 ITPR2 FSTL3 TMEM209 UTP20 OR1A2 BBLN ECSIT GAST GRIN2D XPO4 ACBD4
CD300A MAGEC3 MRPL12 IFI35 TULP1 SARS2 NUDT15 MTSS2 SOX1 IGF2BP1 USP5 LILRA1 MIIP ACSS3 IFI44 SRPX2 TMSB4Y GPR32 PSMF1 NBN GRIK1 HEYL SLC13A4 ADGRE1 APOBEC2
CD79B AKT2 MAP3K19 EEF1AKMT2 ACOT8 FGFR4 VSX1 CDC42EP4 TNF CUEDC2 STK3 SIRT5 KLF1

Decreased expression (200):
MSRA, LGMN, CADPS2, HIBCH, DENND2D, CPM, ADGRA3, CLN8, HAO2, AK4, BTN2A1, TMEM63A, ADAT1, ACO1, AHCYL1, SLC25A5, NASP, ASPH, CYLC1, DCP1A, CA8, WDR45B, EEF1AKMT3, YWHAB, BTN2A2,
PLCH1, SLBP, PLAGL1, SLC17A7, DENND4C, ZER1, ZNF75D, PUM1, ECHDC3, CD209, SCAMP1, ZNF280A, PIK3R3, STAT3, TNPO3, AMFR, DCAF7, RAB33A, MAP2K1, CPEB1, MCM2, C14orf132, RHPN1-AS1, FGF9, TRIM44,
CCL13, BEX1, RSRC2, KDSR, MLXIP, ZNF816, RALYL, RGL1, PRAME, SHTN1, LONP2, PDXDC1, A2M, SLC25A40, FOLR2, PSMD11, DPP8, RNASE1, NFYC, RNFT1, MAEA, TRIM27, MMP16, MBTPS1, KRTAP5-8,
CDK20, NOS1AP, ITM2A, KPNA6, CHRDL1, USB1, SLC35B1, SEC24B, SERP1, TGFBR3, UGT8, DHDDS, PRR13, FMO1, LRIF1, CWC25, ETV1, COL4A5, ZNF510, APOD, RAB17, CHCHD2, CACYBP, SEC62, TAAR2,
STX4, EPCAM, DGKG, GORASP2, RFPL3, ANO1, PSME3IP1, KDM7A, SQOR, CSAD, SRPK1, SH3BGRL, PER2, MYO9A, DNMT1, MFSD6, AHSA1, MBD4, DAB2, FRYL, ABHD18, SLC13A3, TXNRD1, UQCRC2, MSX1,
CYFIP2, ELANE, ITPKB, EGLN1, GGA2, SGK2, RNF24, PGRMC1, PKDREJ, FLRT1, ZNF426, MS4A3, PYHIN1, CPT1A, THUMPD1, USP29, SDHB, LAMTOR5, ADAMTSL4, PLCXD1, ZNF107, MYLIP, PFKFB3, GALNT12, RNF125,
ZSWIM8, SLC35A1, ALAS1, COL4A6, AOC2, WHR1, PROZ, PDE3B, FPR3, AKTIP, PRSS16, LYVE1, LRP12, B4GALNT1, ACSM3, CMTM6, RNF4, HPCAL1, AIFM1, MAGEH1, RNF186, MGLL, MPC2, RAB27A, F13A1,
DPY19L1P1, ZNF507, USP2, PLCL2, PTPRO, MFN1, IQCK, VAV3, ZNF274, CEACAM1, GABBR1, AK5, TASOR2, PHIP, LAIR1, TNS1, SLC12A3, RCOR1, KAT6A, ELOVL1, NAIP, KIR2DL4, TUT4, RPL39, ATP6V1B2
